Organism: Homo sapiens
Source: KnockTF
Method: differential expression after knockdown or knockout of a transcription factor or cofactor; direction is not given

Most changed genes, in the source's order (500):
SLC13A4, VXN, EYS, RBMS3, CD163, STIMATE-MUSTN1, FGF1, HLA-DPA1, SLC22A8, CREB3L1, VNN3P, NCAN, PAK3, GNAO1, DNAH6, ADAM2, TRIM31, SH2D3C, FUT9, RASA3, ADH1B, CAMK2A, SLC4A4, FLNC, GFPT2,
RAB3C, PKHD1L1, PCDHA11, FABP6, VGLL3, SLC22A4, CHRDL2, BIN2, HECW2, VAT1L, RTL9, CSF3, CASP1, FOS, BMP2, CARD16, BCL2A1, SPTB, ZIC5, NT5M, HIVEP3, ADCY4, PXDN, SH3RF3, SAMD12,
ROBO2, DNM3, DPYSL3, ARHGEF10, KLF2, DNAI3, CLIP4, LBP, GLRB, CTRB2, PILRA, FMOD, SYCP3, CTNND2, VNN2, KRT17, HRG, ANOS1, INS-IGF2, PBX1, ICA1, ATP1A2, CPSF4L, TMEM160, ULBP1,
MYH11, MYLK3, FAM171B, C20orf144, ANO5, CDH10, PTPRN, VCAM1, ITGAM, GATA5, MAF, WIPF1, PRR19, MMP23A, CYP7B1, KRTAP3-1, MYL7, SLC16A9, REEP1, COL12A1, POF1B, SNED1, GPR176, SULT1E1, UGT2B15,
CYP2B6, CNTN4, KANK3, ETV2, C2orf81, PSORS1C1, GSTT4, LRRC8C-DT, SAA2, IFI16, PLCB4, IL4I1, FER1L5, ACTG2, APOBEC3H, SPOCD1, CXCL1, CBFA2T3, LMX1B, CLEC18B, PRSS12, ZNF354C, HEATR4, NHS, ZNF595,
ACTA1, SNAI2, LOC401242, HABP2, MYEOV, TLL2, RNF112, CPEB1, RNF150, ODAD3, CCDC74B, WT1, NHERF4, GC, CCDC13, IRAK3, PLCL1, TRERF1, OBSCN, CXXC4, HS6ST2, CHST11, CSPG4, SAMD9L, MUC6,
DCHS2, LTA, LOC100128164, GLTP, CILP2, HOXD3, ARHGAP24, PAPSS2, ARHGAP15, TNFSF13B, CYP1B1, DUOXA2, LRATD1, TDRD12, SCN4B, TPK1, PCDHGA3, CCDC38, HPGD, ADAMTS17, PPP2R2B, GUSBP3, MLPH, CEP170P1, RPSAP52,
ATP6V1B1, PDX1, GLOD5, HTR1D, HBE1, SNORA22, FANK1, PCNX2, C8G, SORCS2, CYP46A1, TG, APBB1IP, MYH7, PHEX, PTGES, LGI3, SRRM3, KCTD12, GALR2, PLCXD3, LRRK2, NLGN3, LOC153910, GBA3,
GPR162, EID3, SALL3, CELP, DPY19L2P3, ARHGDIB, FAM81A, DNASE1L2, VILL, PIPSL, RHCE, ADORA2A, ZFR2, EXOSC3, ADPRH, FGD5, MAGIX, PPP1R3B, HDAC9, TLX1, TPSAB1, CXCL2, MMP3, NLRP2, LTK,
CD93, LIN28A, CCN3, GFI1B, DACT3, LCN8, RTL5, KIF1C, ARTN, STOX2, WIPF3, NFATC4, FA2H, CACHD1, SPACA9, CTSO, COX4I2, CASQ1, MYL11, LRP2, SKA1, HBA2, HOXA9, ZNF695, ADH1A,
CCDC154, COL11A1, ESR1, SSPN, SLCO1B1, DSG1, MMP20, PLCE1, TRIM7, CD8A, NTNG1, FCRLB, DCST2, HEYL, MST1R, COL3A1, EMB, RAB40A, CC2D2B, DSG4, KPNA7, ZNF534, SHISA4, MFSD2B, ASPRV1,
EBF4, RTN4RL2, LCN2, LOC200772, GPRC5B, GPD1, ECM2, MEFV, C15orf62, FBXO24, SLC16A2, NPB, LEFTY2, KNDC1, GRIN3B, PRR5L, MMP7, KRT13, AGR2, AGPAT2, GALNT6, C1orf54, FAM177B, COLEC12, SNX15,
PRTFDC1, SLC1A1, RTL1, ADPRHL1, KRTCAP3, PDZD4, SLC6A13, CALR3, GP2, TSTD1, FAM151B, CFAP96, SLC12A5, RIPOR3, PLEKHG1, SLCO5A1, RASGEF1C, FAM151A, KIF6, KLK2, TCEAL7, EMILIN3, AGBL4, LGALS7, VSIR,
LINGO1, LOC653712, SPC25, PRR15L, TRIM17, RPGRIP1, NAV1, MAP7, SLC17A4, CYRIA, MYO18B, EFHD1, FAM13C, GPR143, IL40, EGOT, ALKAL2, VNN1, PRAME, DRC2, RBM46, ALPK3, SLC15A1, KRT37, RTBDN,
ADAMTS9, ANXA1, LTB, RUNX3, SH2D2A, TLR1, S100A14, PHKG1, RAB27B, OCA2, DLGAP3, FASLG, ELOVL4, TRIM6, WFDC3, THSD1, PI15, MYH15, N4BP3, SCUBE3, CTF1, GLT1D1, SPOCK1, IL23R, SYNPR,
F2RL2, PHYHIP, APOLD1, NKAIN2, ESRRG, STUM, ECT2L, MEG3, LOC100132077, FOXD1, JAKMIP2, CDYL2, STC1, PLA2G1B, LRRC36, C5AR1, CALCRL, CATSPER3, HDX, PLEK2, ENTPD1, GALNT4, TMEM232, SLC12A8, PCDHGA2,
NFATC1, NHLH1, ALDH8A1, BEX2, SNHG5, NAALADL2, CDK4, TMC4, COL21A1, LRRIQ1, SLAMF9, LINC03040, HMGB3, SHD, LNX1, ME3, TMEM92, CPA5, CFAP184, TMEM8B, UPP2, EXTL1, MTRNR2L8, SH2D6, ELOVL3,
ALPK2, UGT1A6, GABRA3, RASL10A, TUBA8, LOC284344, TUBA4B, MUC13, PLA2G2A, ANKRD37, MEI1, AQP9, ATP6V0C, S100A4, CHAD, AQP3, IRAG1, MYBPC2, RASGRP3, SLC25A41, LOC100133920, MAP2, SEPTIN3, STAC3, CDC42EP3,
NUCKS1, SLC2A3, SAMD14, SDCBP2, ZNF395, RAD51AP1, MAPK8IP2, SYN1, MPP4, VSX2, KCNJ8, LRFN1, FIBCD1, CD101, ADAMTS14, PRDM5, VWA5B2, SCN2B, CIMIP5, PPM1J, FGF18, BEST1, SCG2, SLC17A8, ZBTB7C,
MYH6, PCDHA12, DGCR5, PROCR, IFI27, SLC12A3, KRT7, RPH3A, PLAC8L1, SRGAP3, CYP3A43, MYO1A, C6, FAM169BP, INHBB, AQP4, OR51B4, RBM20, LIF, BIN1, ZIC2, CCL22, C9orf163, LEKR1, FOSB

Perturbed factor: RBM39 (DataSet_02_111)
